Organism: Homo sapiens
Source: Harmonizome dataset LINCS L1000 CMAP Signatures of Differentially Expressed Genes for Small Molecules
Set type: small molecule perturbation
Association: gene-small molecule associations by differential expression of gene following small molecule perturbation
Measurement: gene expression by L1000 assay

Increased expression (168):
RTN1, CACNA2D2, TMEM176A, ITM2C, VWF, TSPAN12, IPO13, HLA-DQA1, INA, STON1, MT1E, ARL4C, NPTX2, TGFB1, PXN, EPAS1, 1060P11.3, JAG2, CHN1, IGL, PLEKHM1, GRB7, PCK1, STC1, CD9,
FLT1, ISYNA1, EXT1, GREM1, FILIP1L, WNT5A, ITGA8, LPAR6, CPA3, SHB, VEGFA, NR2F1, SOCS2, PTK2, TYROBP, MAP3K7CL, CD24, TES, SCGB2A1, BPHL, LEFTY1, PEG10, THY1, BLNK, SCGB1D2,
VTCN1, TFAP2A, ADGRL4, WLS, PDLIM3, RNF128, OLFM4, SNX13, INSM1, BMP4, TMSB15A, RIPK4, ADIRF, TBXA2R, PSMF1, EDNRA, PELI1, PTN, FXYD6, IGFBP5, TFR2, CPB1, RIN2, CYP3A5, NELL2,
RGS5, SLC6A8, SHC1, PDGFRA, TUBB2A, SULF1, PPOX, SCG5, SLCO3A1, PDGFD, ZNF331, A2M, MYBL1, SNX7, MECOM, CD55, CD44, NPRL2, HSPA1A, HOPX, DACH1, RAI14, ROBO1, APBB2, GUCY1A1,
AZGP1, RNASE1, DEPP1, RCBTB2, GNG11, FLOT1, KRT20, FOLR1, ANGPT2, CFB, CCL4, ADGRF5, CASP1, TFPI2, GAGE3, TESK1, GMPR, PIK3CA, MYCL, ZNF395, NDRG1, FOXF2, DIPK1A, FRZB, LDOC1,
JAG1, RGS16, DPP4, FBP1, RGCC, PLVAP, RCAN2, TRIM2, SSPN, DKK3, CPE, GAS6, SLC27A3, ADM, ABCC3, HSPA6, PRR15L, SNAI2, SDC1, CD74, CYP26A1, SPINK1, SPRY1, BCAM, FSD1,
CRABP2, MAP7, AQP1, CTNND1, ARID5B, NOL3, MEIS2, P3H2, ERBB4, IL13RA1, TMEM158, ALDOB, PCSK1, MEST, CDH13, HTRA1, H1-2, GJA1

Decreased expression (118):
ACAT1 ACOT9 AFG3L2 AKAP7 ALCAM AMD1 ANXA3 ANXA5 AP1S2 ARHGEF6 ARL6IP5 ARPC5 ATP6V0E1 ATP6V1D BECN1 BMI1 BST2 CALM1 CELF2 CHPT1 CHSY1 CMTM6 CRK CTR9 CTSG
CTSH CXCL1 CXCL13 CXCL8 CYBA DCPH1 DEFB1 EIF4E ERGIC2 FABP5 GALNT7 GANAB GSN HOXC6 HSD17B12 ICMT IDH3A IL6ST INSIG1 JPT2 KAZN KRT10 LRIF1 LTF LYPLA1
MAPK6 ME1 MED1 MGAT2 MRPS30 MYB NAT1 NIPA2 NNT NPTN NPY NRIP1 NRN1 NUP210 NUP98 OAT PDLIM5 PDS5A PHYH PIK3R1 PLAC8 POLE2 PPIF PRDX1 PRDX3
PRKAR1A PRKCB PRKCD PSPH RAD23B RCN2 RFK RNF6 RPS11 RPS26 RPS27L RXYLT1 S100P SACS SCD SDHC SELENOT SET SLC19A2 SLC7A1 SMS SORD SPATS2L SPCS1 SPG21
SRSF1 SRSF5 STOM TCN1 TM9SF1 TMED10 TMEM87A TMX1 TNFRSF10B TOP2B TOR1AIP1 TRAM1 UAP1 UBE3C UGCG VAPA ZDHHC6 ZNF106

Set: BRD-K43620258_3,5-dichloro-2-hydroxy-N-(2-methoxy-5-phenylphenyl)benzenesulfonamide_THP1_6.0_h_80.0_um
